Organism: Mus musculus (genes given as human orthologs)
Source: ChEA3 benchmark signatures
Content: genes that go down after a single transcription factor is knocked out, knocked down or overexpressed (GEO study)

Genes (357):
SLC25A5, DDX3X, ACTR3, IARS1, USP1, LYAR, ARF6, YBX1, RANBP1, HHEX, RHOA, ARHGAP11A, TXNDC17, UHRF1, BEX1, AFAP1L1, LIG1, FN1, MANF, SOX7, ITM2A, SH3BGRL3, TARS1, LMNB1, ASNSD1,
LSM5, YWHAE, BUD31, SAMM50, IER2, NDUFV2, H3-3B, RRS1, MCM6, CYP26A1, NUCLEOLIN, CALM1, F2R, SRP19, QDPR, GPX1, MOGAT2, CREG1, MAT2A, CRABP1, NR1I4, RPL27, HAUS1, U2AF1, IFITM1,
SNRNP40, EIF3I, TPI1, HNRNPA2B1, ODC1, LARP7, SLBP, TEX10, RAD21, TMEM88, BTF3, MTHFD2, LBR, TJP1, SPCS2, FCER1G, HDAC1, TMEM131, KPNA2, HEXA, DNAJC8, ARL14EP, NRP1, CFC1, EIF1,
HDGF, FDPS, CD34, MKI67, TEX30, IGFBP3, DTYMK, CTH, PCNA, TFDP1, NPL, CCT8, M6PR, PSMA3, PTPN12, PFN1, ZC3HAV1L, ETV2, RPS6KA6, WTAP, RHEB, ATP5F1A, PSMB5, ATF4, ASNS,
FKBP3, FBL, CMAS, AMPD2, RAB5A, NOP56, DENR, C1QBP, CCT6A, RPS4XP3, H2AZ1, PPP1CC, HMGN1, TAGLN, RBBP7, CETN3, KTI12, MCM5, SF3A3, H3-3A, ARPC4, ITGA2B, P4HB, HMGB3, LARP4B,
RAB11A, CKS2, CDCA8, GPC3, FNTA, CCNI, SUMO1, IGF1, RND2, KCTD12, DDX1, SLC2A3, MEG3, TOMM20, HNRNPUL1, KRT8, FERMT3, NDUFC1, SSB, JPT2, CDC20, PKDCC, UBE2D3, PLA2G4A, METTL9,
ACTR2, G3BP2, SLC3A2, VAPA, MYB, SELENOK, BIRC5, ALOX5AP, DHX15, EZH2, RCC2, DNMT3B, KRT18, ATF1, H1-0, MEST, EIF2S1, GCSH, DNMT1, CYRIB, UBA2, IDI1, PSPH, EIF2S2, SNX17,
DDX39A, INKA1, RBM7, CDC42, CNN3, WDR45B, COX6C, ATP5PB, H2AX, NARS1, GLRX5, CDK2AP1, PARK7, YTHDC1, UPP1, HAX1, DGKZ, PSAT1, PSMG1, SRSF9, STT3B, LIMD2, MTX2, SRM, PHC1,
SLC2A1, DDX5, PSMB2, RAP1B, BMP4, SSRP1, CRLF3, OSER1, FLI1, YWHAZ, CDC6, RAN, MCM7, PPP1R15A, GAPDH, HINT1, SNRNP27, ALDOA, LSM3, GMNN, SP3, POMP, SRSF1, ANP32B, MRFAP1,
APEX1, LDHA, FKBP1A, CLIC4, ISG20L2, MRPL39, NDUFA8, CTBP2, HYCC1, ZRANB2, GNAI2, PSMA4, ACKR3, PWWP3B, CHTOP, PLEK, VBP1, STARD8, RSL1D1, CIAO2A, YWHAQ, HNRNPA3, PRTG, PTP4A2, SLC7A5,
EIF4A1, PPP1R13B, EGR1, PLCG2, TMEM158, BRK1, GALK1, CALM2, TMEM223, PRKAR2B, MRPL22, FTH1, PAICS, EIF4EBP1, CGGBP1, DYNLL2, NXT1, LUC7L3, TCP1, SNX5, UQCRB, CDK9, PHF10, PRDX1, JUN,
PHLDA1, RBBP4, RAP1A, SNRPD2, TOPORS, NFE2, ELOB, EIF4G2, MAGOH, CNBP, DPPA4, EIF5A, IFRD1, HNRNPU, YBX3, IGF2BP1, CHAC1, PSMB4, MCM4, CAPZA1, HMGA2, APLNR, LAMTOR5, UTP3, H19,
PSMD14, CASP8AP2, ACTC1, MRPL12, SET, GSTM5, GAR1, EMG1, ESAM, CKS1B, PTPRE, SNRPE, RAB1A, HMGB2, PGK1, TPM1, CSE1L, SMC4, SPC24, COX5A, DKC1, GADD45G, PNRC2, RBM45, TMEM123,
TYMS, UBE2E1, CD9, GSTA4, GALNT1, DNAJC9, NDUFA9, LARS1, TAL1, CNOT9, ATP6V1C1, FASN, MED7, VIM, MRPL23, GRB10, GARS1, TIPIN, YWHAH, PPP1CB, PAM16, PHLDA2, PHGDH, DEK, SRSF2,
CAT, NAA38, PMP22, PRIM1, LYL1, PPP2CA, ATF3

Experiment: RUNX1 KO MOUSE GSE46970 CREEDSID GENE 1446 DOWN
